Organism: Homo sapiens
Source: Enrichr library LINCS L1000 Chem Pert
Set type: genes differentially expressed after treatment with a drug or compound
Resource: https://clue.io/

Up-regulated or higher (13):
NRIP3 CYLD KLHL21 JPT2 PTK2B ITGB3 MTHFD2 HNF4G ZNF586 BNC2 SMYD3 CRYGC CRYGB

Down-regulated or lower (5):
ARHGAP25, CD55, ATG12, BCAT1, BABAM2

Gene set: CPC006 A375 6H-bay 11-7821-10.0
